Organism: Mus musculus
Source: Enrichr library RNAseq Automatic GEO Signatures Mouse
Set type: genes differentially expressed between conditions of a GEO RNA-seq study

Up-regulated or higher (249):
Gm17324, 9330151L19Rik, Hoxb2, Rnf8, Jmjd8, Actl6a, 9230104M06Rik, Acp4, Hsd17b7, Wasf2, Dll1, Zc3h10, Gm12070, Ftl1-ps2, Irx5, Ctsa, Tmem115, B230307C23Rik, Bad, Rasl11a, Pnrc1, Gm10382, Ntrk1, Evx1, Wdr54,
Prkrip1, Mafa, H1f10, Efnb1, Zfp787, C1qtnf4, Med22, Gm9903, Zfp622, Gjc1, Cited2, Gadd45g, Gps2, Ppp1r10, Rasl11b, Nfe2l3, Ccl21d, Brat1, Gm20605, Kti12, Gm9767, Sost, P2rx5, Rps3a1, Ing2,
2510039O18Rik, Scrib, H2-T24, Dars2, Tepsin, 1700056E22Rik, Gm21811, Mrps26, Sema4c, Hmbs, Rpl27, Klhl35, Rnd2, Prdx2-ps1, Mogs, Hmx2, Rnf151, Slit3, Esd, H4c8, Best4-ps, Taf5, GM43796, Snrpf, Gm10600,
Nup210l, Gm21976, Arl16, Taf6l, E2f4, Dysf, H3c2, H2bc3, Duox1, Dynlt1b, Duxbl1, Shcbp1l, Gm21769, Tmc6, H2ac23, Hras, H3c3, H1f2, Adam1a, Irx3, Erdr1x, Gapdh-ps16, Nr2f1, DUSP13, Dph2,
Coro1b, Lin37, Tagap1, Evx2, GM10478, Rpl30-ps2, H4c2, Gm13301, Tax1bp3, Gm5859, Dusp7, H2ac20, H3c13, Notch4, H4c16, Ggn, Pabpc1l, Kpna2-ps, Sirt7, Rpl7a, Rplp0, Eya2, Atp6-ps, Rnf122, Olfml2b,
Hoxd1, Krtap9-20, Ptbp1, Rcor2, Tsr3, Phf23, Polg2, Rbm38, Mri1, Mrpl4, Dnmt3c, Gm6483, 0610030E20Rik, Cd86, Plk3, Mettl23, H3c1, Rnf215, Nhlh1, Hes6, Tpbg, Ism1, Comtd1, Gsdmd, Ube2s,
Gpr62, Itm2c, Eif2b2, Arrdc2, Crlf1, Gm43191, Zfp747, Rpl35a, H2bc6, Irf3, Kcnj2, Rgs16, B330016D10Rik, H4c3, Zfp125, Gm14267, Tmem181b-ps, H2ac18, Slc10a4, Ndufb7, Rfc4, Lama5, Vsig8, 4933406P04Rik, Insm1,
Sox3, Fam222a, Gm21972, Ints15, Ndufaf3, Gm16166, Vasp, Creld2, Ppdpf, Ccdc85c, 4930519P11Rik, Rps7, Uncx, Zbtb17, Glyctk, Rab26, Ppp1r14b, Gdf10, H2ac6, Ppan, Dynll1, Rab5if, Rcc1, Fam89b, Gpd1,
Gm9970, Tmem208, Htra2, Endog, Scamp3, Tmem88, Cyb5d2, B930094E09Rik, Polr2f, Ier5, Fbl-ps2, Cd68, Uba52rt, Rpl21-ps8, Dll3, Tbcc, Apol7b, Mbd6, Tbrg4, Abtb1, Ssc4d, Ppp2r3d, Asb6, Ppp1r35, Ehbp1l1,
Ftl1, Pheta1, Zfp446, Mcm7, Pstk, Gm5475, Tigd5, H3c6, Ager, Moap1, Mettl3, Crlf2, Ccnd1, 0610009L18Rik, Cdk9, Fbxo33, Cbx2, Nop56, Tor1b, H2bc4, Myo1h, H2ac11, Sesn2, A930002H24Rik

Down-regulated or lower (250):
9330132A10Rik, A830018L16Rik, Ablim2, Ablim3, Acy3, Adamts17, Adamts5, Adamts9, Agpat5, Ahr, AI593442, Alcam, Aldh1a2, Aldh2, Amd2, Aqp6, Arfgef2, Aspn, BC035947, Bche, Bdh2, C6, Cacna1e, Cadm2, Calb2,
Caln1, Camk2b, Camk4, Caps2, Cd84, Cdh6, Cdh7, Cdh9, Cdkl5, Cdr1, Chrm2, Cimip3, Cldn11, Cmah, Cmtm8, Cnnm1, Col25a1, Corin, Creg2, Cyb561, Desi2, Dlgap1, Dnah11, Dnah9, Dnajb13,
Dpp10, Drc7, Dsg2, Duxbl1, Dynlt1f, Egr3, Elfn2, Esrrg, Esyt2, Fam199x, Fam3c, Fem1al, Fndc1, Frrs1, Fstl5, Gabbr2, Gabra3, Gabrb1, Gabrb3, Galntl6, Gan, Gas7, Gcsam, Gdnf, Glrb,
Gm10118, Gm10479, Gm11343, Gm12123, Gm12741, Gm13123, Gm13864, Gm14542, Gm14780, GM15662, Gm16588, Gm17828, Gm20162, Gm20474, Gm20716, Gm21680, GM21833, Gm21985, Gm28551, Gm3005, Gm44922, Gm45062, Gm5067, Gm5224, Gm5619,
Gm6916, Gm7656, Gm8668, Gm8730, Gm9625, Gng4, Gpr87, Gprin3, Gpx3, Grin1, Grin2a, Grin3a, Grm5, Gsdme, H2-T10, Hdac9, Herc3, Hmgn2, Homer2, Hpcal1, Ica1l, Jak1, Kcnc1, Kcnd2, Kcnd3,
Kcnh6, Kcnh7, Kctd8, Klhl13, Kndc1, Larp4b, Lars2, Lgals1, Limch1, Lmbrd2, Lonrf2, Lrp1b, Lsamp, Lypd1, Lztfl1, Marchf1, Mblac2, Mroh3, Ms4a2, Mtrnr2l7, Myrip, Nalcn, Ncam2, Ndufa12-ps, Nectin3,
Negr1, Nell1, Neto2, Nkain3, Nr3c2, Nsf, Opcml, P2ry14, Pappa, Paqr9, Pcdh11x, Pcdh15, Pcdha4, Pcdha8, Pcdhb21, Pcdhga1, Peg3, Pgr, Plcb1, Pld5, Plppr5, Ppm1k, Ppm1l, Ppp2r2c, Prkca,
Prkcb, Prkg1, Prrg1, Prxl2a, Ptchd4, Ptgfrn, Ptprt, Pygo1, Ralyl, Rcan2, Rgs17, Rgs4, Rgs6, Rhox4d, Rims3, Rnf152, RP23-221P20.2, RP24-560O24.2, Rpl30-ps9, Rpl7a-ps3, Rps7-ps3, Scg2, Scn7a, Sdccag8, Sema3e,
Serpinb8, Sertm2, Sft2d1rt, Shtn1, Slc1a1, Slc25a31, Slc5a7, Slitrk4, Smarca1, Snca, Speer4a1, Spock3, Sprn, Srl, St8sia4, Stum, Stx11, Styx-ps, Syngr1, Syt16, Syt2, Tafa2, Tagap, Me1, Tcp11l1,
Tex15, Thbs1, Tm4sf1, Tmem254, Tmem44, Trank1, Trim50, Ube2e2, Vmn1r-ps5, Vmn2r-ps54, Vmn2r88, Vps50, Xlr3a, Xlr3b, Xlr4a, Xlr4b, Xlr4c, Zbtb37, Zdhhc21, Zfp329, Zfp804a, Zfp874a, Zfp944, Zfp945, Zfp982

Gene list: Cervical Motor Neuron Hox5 GSE138085 1
Study: GSE138085
